Organism: Homo sapiens
Source: Enrichr library L1000 Kinase and GPCR Perturbations
Set type: genes differentially expressed after knockdown, knockout, mutation or overexpression of the named gene
Resource: https://clue.io/

Up-regulated or higher (300):
ACSM1 ACYP2 ADAM20 ADCYAP1R1 ADRA1D ADRB1 AFAP1 AFDN AHDC1 ALDH4A1 ANKRD17 ANKRD34C AOC4P ATG5 ATPAF2 ATXN3L B3GALT4 BAMBI BTC BTN2A2 C22orf46P C3orf36 C5AR2 C8ORF60 CAB39L
CANT1 CBLIF CCDC90B CDK2AP2 CDK5 CDKL5 CEBPG CEP152 CEP164 CEP290 CGRRF1 CHM CHPF CLIP3 COL19A1 COX6A2 CRYBA1 DCAKD DCC DDX3X DDX43 DDX49 DDX60 DHX34 DLGAP1
DMC1 DNAAF5 DOK2 DONSON DPY19L4 DSC2 DUSP22 E2F3 EFCAB6 EHD4 EIF3J ELOA2 ELOVL4 ELOVL5 EPS15L1 ERAP1 FABP4 FAM182B FAM193A FAM224A FAM76A FBXL18 FBXW2 FIP1L1 FLT1
FMNL1 FN3K FOXJ1 FTSJ3 GABBR2 GAD1 GAGE1 GATA4 GBA1LP GCNT4 GLA GLUD2 GNB5 GNL3LP1 GORASP2 GPR37 GRIK3 GRM7 GRPR GTF2F2 GYPE H1-10 H2BC10 H3C11 HAUS3
HLA-DRB4 HOXD9 HP1BP3 HRK HSPG2 IFNA16 IFNA2 IFT27 IL12B IL18R1 IL21 IL5 IMPG1 IRS1 ITGB1BP2 ITPR2 JHY KATNIP KCNA2 KCNH1 KCNK13 KISS1 KLF5 KLHL1 KLHL22
KRT12 LAMA1 LAMA4 LDB3 LILRB3 LINC00474 LINC01963 LLPH LOC100127886 LOC100134713 LOC100287483 LOC100505960 LOC92249 LRRC1 LY6G5C LYRM9 MALT1 MDM2 MEGF8 METTL16 MINDY2 MIP MLNR MMP12 MMP16
MRTFB MSH2 MSH3 MTHFR MTSS2 MYO15B MYOM1 N4BP2L2-IT2 NBEA NFASC NIPAL3 NKX3-2 NOD1 NOL10 NOL12 NOX3 NPHP1 NPHS1 NPVF NR2C2 NRDE2 NRP2 NSUN5P1 OCM2 OR2J2
OR7A10 OR7C1 OR7E87P ORC2 OSBPL2 OTUD7B PACC1 PACS1 PAH PAK6 PAPOLB PATJ PCDHB17P PCSK1N PCYT1B PDE12 PDGFB PGS1 PHAF1 PHEX PHF14 PIAS1 PITX2 PLA2G10 PLAAT2
PLCE1 PLEKHO1 PLSCR2 POLL POU3F1 POU4F1 PPARA PPIB PPP4R4 PRDM10 PREX2 PRND PSG11 PSORS1C1 PTPN11 PTPN21 PVT1 PWAR5 RABEP1 RABEPK RAD51B RALGAPB RAP2B RASAL2 RBMS2
RELN REPS1 RGS12 RGSL1 RIN3 RIPPLY3 RLN1 SEC24B SEC24D SEMA3D SERTAD3 SGCA SH3YL1 SLC17A1 SLC25A30 SLC2A4 SLC35A3 SLIT1 SMPDL3B SNTB2 SORCS3 SOX1 SOX4 SPIN2A SRF
SSTR3 STAM2 STEAP1 STK38 STRN3 TACR1 TAF6L TBL1Y TCAP TCF20 TEX11 TEX41 THAP9 TMEM131 TMEM156 TNNI3K TNNT3 TP53TG1 TPT1P8 TRABD TRIM15 TRMT9B TTTY14 TYROBP UBE2K
URB1 UST VAC14 VENTXP1 WBP4 WNT2B WNT8B WWC1 XPNPEP3 YY1AP1 YY2 ZBTB22 ZC3H14 ZCCHC4 ZCWPW1 ZFAND3 ZKSCAN1 ZMAT5 ZMYM6 ZNF214 ZNF23 ZNF280B ZNF343 ZNF467 ZNF557

Down-regulated or lower (300):
OTULINL, SMG6, EBI3, SLC22A6, PIERCE1, PRPS1L1, MAT2A, EDRF1, HERC2P3, DCAF15, DEPDC5, NAA11, HDAC7, RPL32, FRS3, LRRC14, TNFRSF25, PRRC1, CCDC70, GJB3, POT1, PNMA2, ZNF574, HACL2, CDR2L,
RPL13P5, SCP2, SND1-IT1, GNPAT, ZNF639, CDC25A, SLC22A14, MAPK3, MMP24, HSD17B4, B3GNT4, ABCA4, ELAC2, IL1RAPL2, C1orf35, SART3, OSBPL10, GJC2, SNPH, AKR7A3, PUS7, MAS1, ITGAL, CCSER2, EIF1AX,
SDK2, UMPS, SINHCAF, NXPH4, EWSR1, C2CD2L, BRIX1, CERS2, NT5C, PABPN1, RPS14, PHTF2, RGP1, ALG8, ETV7, VPS39, SOCS7, KCTD2, ZPBP, ARFGAP2, LOC399491, SNCG, RFPL3, LTBR, MLH1,
ARPIN, RBP3, ZNF202, BEAN1, KCNK7, GMCL1, IZUMO4, PIGC, RBM4B, LRRC31, ZFTA, RPP30, TLR3, GINS3, HTRA2, CLSTN1, CCR5, RAB33A, MRC2, CDC42EP2, FZR1, HAX1, MOSPD3, SLC38A12, CACNB3,
CATSPERZ, JCHAIN, MAFG, KSR1, SLC5A5, CYP2B6, NYX, SLC25A38, TRIM66, RPS15A, DNM2, SPTBN4, GPI, KRT35, CACNG4, DDX47, DGKA, BCORL1, RIMS3, SEMA4G, SNX10, SLC5A2, SIRT1, ATP6V0A2, NOL11,
GABPB1-IT1, ZFYVE9, ELOB, FUT3, URI1, RAN, LOC441601, RNLS, NACA2, CCNL2, H3-4, BCL9, XPO7, IP6K1, RECQL4, PPP2R1A, ADPRH, UFL1, TMEM121, PGP, STK11, METTL3, MYO9A, PRRC2C, UTP25,
ZNF835, TRH, DPF2, KDM4D, LARGE1, PKP3, TNK1, CNTN1, TGFBR3, CYP2A7, PSMB1, MPP3, MVD, DIAPH1, PDGFRA, FBP1, KDM4A, NDN, GCGR, TRIM68, NECTIN1, EBNA1BP2, ACR, WDR45B, OTUB1,
SLC13A4, DUSP26, FHOD1, KRTAP5-9, PCGF1, ID2, CD4, ASAP3, COQ3, CNOT1, APBB1, ONECUT1, FMO6P, ESRRA, TRMT13, USP5, NUDC, RPL39, SYT13, UBQLN3, GRIP2, MKS1, PCDHA9, TATDN2, NOS3,
DAAM2, ZNF384, FMO5, PGK2, ADSS2, PLEKHG3, KNG1, KIF5C, FCGRT, KRT37, PFKFB4, UNKL, YBX3, ZNF408, PHLDB1, ESPL1, VPS9D1, RPS3A, TERF2IP, C1orf216, PHF20L1, HSF2BP, CTRL, LRRC40, PHF7,
SLC19A3, TBC1D19, EVPL, STOML1, CLDN6, FMOD, PDE6G, ING4, NECAP2, STX2, EMILIN1, NUBP2, NAA80, EFNB1, MTARC2, RBM10, RPS3, WDR74, RNGTT, NDUFAB1, ARAP1, SDHC, PRKACG, ATP5F1D, ZNF3,
LYPLA2P1, DDC, SH2B1, ZNF146, HSD3B2, RBM5, ADH7, FAM3A, OLFML1, VDAC3, LYPLA1, DNAJC11, TP53BP2, CCT5, SH3BP4, ZBTB1, SPAG9, B4GALT5, PIGZ, FAM114A2, AKAP4, CHRNA2, HYI, NTHL1, HDAC4,
PLEKHA5, HIPK3, KLHL18, SASH1, CHML, RUFY2, FURIN, MUL1, PROZ, LTB4R, RPS23, ARMC8, SLC35E2B, ADIPOR2, ATP8A2, TNPO2, SUOX, CFAP70, FMO1, MMP14, NDUFB6, KCNA4, SNED1, NGDN, VRK3

Gene set: VN1R4 knockdown 96h A375
